# CPC020 MCF7 6H-geldanamycin-10.0

Organism: Homo sapiens
Source: Enrichr library LINCS L1000 Chem Pert
Set type: genes differentially expressed after treatment with a drug or compound
Resource: https://clue.io/

Up-regulated or higher (55):
EPN2, CRYGC, HERC6, IMPDH1, AKR1C2, MELK, CFAP410, DBI, DLGAP1, ABCF2, MAP2K2, PROM1, RITA1, ITGA4, CFHR4, PCLAF, CHST5, TRMO, RNF34, MTMR7, CCDC144A, RPA2, LAMA3, ADH5, ATP11B,
CCL25, FSCN1, FRS3, STIMATE, DNMT3L, C5, PLS1, PRKAG2, SLC25A13, BSPRY, CRYGB, DGLUCY, PTK2B, BTF3P11, DECR2, HSPH1, NBR1, CNTN1, CLOCK, ACP1, ARHGAP12, LOXL1, MEIS3P1, NREP, AKAP8L,
NAXD, NCR3, PKP3, ABR, SSBP2

Down-regulated or lower (21):
- ARHGAP35 (Rho GTPase activating protein 35)
- TMCO1 (transmembrane and coiled-coil domains 1)
- ARHGAP28 (Rho GTPase activating protein 28)
- DPY19L2P2 (DPY19L2 pseudogene 2)
- ADAMTS7 (ADAM metallopeptidase with thrombospondin type 1 motif 7)
- DNAI2 (dynein axonemal intermediate chain 2)
- AHNAK (AHNAK nucleoprotein)
- ACSBG1 (acyl-CoA synthetase bubblegum family member 1)
- ICAM3 (intercellular adhesion molecule 3)
- NR3C2 (nuclear receptor subfamily 3 group C member 2)
- SYNE2 (spectrin repeat containing nuclear envelope protein 2)
- CD164 (CD164 molecule)
- NR3C1 (nuclear receptor subfamily 3 group C member 1)
- ATP6V1D (ATPase H+ transporting V1 subunit D)
- CCHCR1 (coiled-coil alpha-helical rod protein 1)
- ZNF451 (zinc finger protein 451)
- DYRK1A (dual specificity tyrosine phosphorylation regulated kinase 1A)
- SMNDC1 (survival motor neuron domain containing 1)
- BBS4 (Bardet-Biedl syndrome 4)
- BNC2 (basonuclin zinc finger protein 2)
- ARID5B (AT-rich interaction domain 5B)
